ZNF23
Homo sapiens, CM4AI KOLF21J CRISPRi Gene Perturbation Atlas, Harmonizome

Up-regulated genes (224):
HEXB COLEC10 PTS MAGEB16 SLC26A2 PTGS2 TAPBPL C9orf57 KIF27 FSCN2 C17orf113 SGSH NEU4 BTBD16 BCO1 OR4D9 MEPE RBM42 BTNL3 KLK5 PCDHGA11 BFSP2 ANGPTL5 PAPOLB SMIM45
GNRHR RAD17 PDCD1 ZNF492 CYSLTR1 MS4A6A EFR3B CIDEA XCL1 UTS2R SPACA4 MOB1A CHI3L2 ST6GALNAC2 PRR15L PCGF6 PDZD2 MOBP PKIA NHERF4 SCRG1 FUT2 PSKH2 KLK12 S100A1
TRPC5OS PCDHA2 LACTB TMEM132C KLRF1 ADRB3 OR10V1 DDX18 KCNK3 HHATL TEX38 CNTFR CLDN22 RLN3 CGB7 MICOS10-NBL1 HS2ST1 WDR45B PNP P2RY8 ASCL2 AIF1L CASP6 FARP1 MORC1
AP1G1 MYMK ABCC12 ITIH2 NKPD1 LOC124906892 ANO8 USP20 DUXB MUC17 TBC1D10C ALB TMEM31 GNG5B BAIAP3 SP9 SLC6A7 PDYN KCNA1 MYOM2 KISS1 CHI3L1 SPATS2L KCNA6 VNN2
PLIN4 QRFP LYPD5 PTH1R FBLN7 SLC66A2 DRC1 NXPH3 CARD10 TMLHE SCML4 TCEAL9 LGSN SMIM39 WDR18 CLCF1 ILF2 LMO1 CCNB3 BHLHE40 PDE6A SLC38A6 NOTUM TK2 PEAR1
WDR73 CTF1 SERPINB11 DEFB135 TLR9 C1orf232 GOLGA8J MEIKIN MYBPHL ERLIN2 C16orf78 DIRAS3 KCNS1 BANF2 OR9A4 PGBD5 ZBTB39 GATA2 SULT1A4 C7 GCNT1 LMOD3 PCCA SIRPB1 UBIAD1
SPI1 SIX3 ENDOU KCNK4 MAGEC3 SGCA MSX2 IRAK4 FAM151A TMPRSS12 ACR RSPO1 ENTPD3 GLYR1 CWC27 PLPP4 GJC2 NAA11 ELOVL5 EOMES MPI PNLIPRP1 LRRC26 TMIGD3 PRSS57
RUFY2 RBBP4 MC5R SLC22A10 PPP1R3A ABCG5 DDX4 FOXA1 TTR TIGIT GSG1L2 DBP SPACA5 S100B MRPS10 EGR1 SERPINA9 OR10AG1 HPGD AKR7A3 GPAT3 PRSS38 RTP1 HTT TMEM256
OLIG1 CD24 SPAAR SPATA31G1 SRP19 KRT15 MARVELD2 LAMB2 DRD5 SPATA9 CLEC9A CCDC154 FMR1NB KRT74 LOC124900192 CERS3 EPPIN SPINK13 LRRC31 PCDHA3 SDR16C5 MT1M IRF2BP1 CATIP
